Organism: Homo sapiens
Source: PTMsigDB
Category: sites that change under a drug in P100 assays

Proteins with sites that go up (64):
- A9Z1X7: S778 up
- AGAP1 (ArfGAP with GTPase domain, ankyrin repeat and PH domain 1): S422 up
- AKT2 (AKT serine/threonine kinase 2): S474 up
- ARHGEF17 (Rho guanine nucleotide exchange factor 17): S546 up
- ARID5B (AT-rich interaction domain 5B): S264 up
- ARK2N (arkadia (RNF111) N-terminal like PKA signaling regulator 2N): S145 up
- ASF1B (anti-silencing function 1B histone chaperone): S198 up
- BCLAF1 (BCL2 associated transcription factor 1): S268 up
- BYSL (bystin like): S98 up
- C1orf52 (chromosome 1 open reading frame 52): S158 up
- CARHSP1 (calcium regulated heat stable protein 1): S30 up
- CAST (calpastatin): S364 up
- CBFB (core-binding factor subunit beta): S173 up
- CDC37 (cell division cycle 37, HSP90 cochaperone): S13 up
- CHAMP1 (chromosome alignment maintaining phosphoprotein 1): S308 up
- CTTN (cortactin): T401 up
- CWC22 (CWC22 spliceosome associated protein): S829 up
- DNTTIP1 (deoxynucleotidyltransferase terminal interacting protein 1): S161 up
- DPYSL2 (dihydropyrimidinase like 2): S522 up
- ELF4 (E74 like ETS transcription factor 4): S188 up
- FAM111A (FAM111 trypsin like peptidase A): S62 up
- GLI2 (GLI family zinc finger 2): S970 up
- H1-10 (H1.10 linker histone): S2 up; S31 up
- HNRNPAB (heterogeneous nuclear ribonucleoprotein A/B): S255 up
- HSPB1 (heat shock protein family B (small) member 1): S15 up
- IGF2R (insulin like growth factor 2 receptor): S2484 up
- IWS1 (interacts with SUPT6H, CTD assembly factor 1): S720 up
- LARP1 (La ribonucleoprotein 1, translational regulator): S548 up
- LARP7 (La ribonucleoprotein 7, transcriptional regulator): S261 up
- LDB1 (LIM domain binding 1): S302 up
- LMNB1 (lamin B1): S393 up
- LUC7L2 (LUC7 like 2, pre-mRNA splicing factor): T17 up
- MAP2K3 (mitogen-activated protein kinase kinase 3): S218 up
- MAP2K6 (mitogen-activated protein kinase kinase 6): S207 up
- MARCKSL1 (MARCKS like 1): S36 up
- MBD3 (methyl-CpG binding domain protein 3): S144 up
- MCM2 (minichromosome maintenance complex component 2): S13 up
- MCM6 (minichromosome maintenance complex component 6): S13 up
- NCOA3 (nuclear receptor coactivator 3): S857 up
- NOLC1 (nucleolar and coiled-body phosphoprotein 1): S538 up
- NPM1 (nucleophosmin 1): T199 up
- OSBPL3 (oxysterol binding protein like 3): S16 up
- PCF11 (PCF11 cleavage and polyadenylation factor subunit): S511 up
- PCM1 (pericentriolar material 1): S93 up
- PDCD11 (programmed cell death 11): S1360 up
- PHF3 (PHD finger protein 3): S1925 up
- PHLDB1 (pleckstrin homology like domain family B member 1): S419 up
- PLEC (plectin): S4386 up
- PRKD2 (protein kinase D2): S197 up
- RBM10 (RNA binding motif protein 10): S89 up
- RBM15B (RNA binding motif protein 15B): S562 up
- SCAF11 (SR-related CTD associated factor 11): S796 up
- SENP6 (SUMO specific peptidase 6): S221 up
- SIPA1L1 (signal induced proliferation associated 1 like 1): S1127 up
- SIPA1L3 (signal induced proliferation associated 1 like 3): S100 up
- SMG7 (SMG7 nonsense mediated mRNA decay factor): S781 up
- SRRM2 (serine/arginine repetitive matrix 2): S1694 up; S2702 up
- STK10 (serine/threonine kinase 10): T952 up
- THRAP3 (thyroid hormone receptor associated protein 3): S575 up
- TK1 (thymidine kinase 1): S13 up
- TLE3 (TLE family member 3, transcriptional corepressor): S217 up
- TOM1L2 (target of myb1 like 2 membrane trafficking protein): S479 up
- TRA2B (transformer 2 beta homolog): S97 up
- ZNF638 (zinc finger protein 638): S605 up

Proteins with sites that go down (88):
- RSF1 (remodeling and spacing factor 1): T1305 down
- ATF7IP (activating transcription factor 7 interacting protein): S113 down
- BRIP1 (BRCA1 interacting DNA helicase 1): S1237 down
- SSB (small RNA binding exonuclease protection factor La): S366 down
- PI4KB (phosphatidylinositol 4-kinase beta): S428 down
- KIAA1143 (KIAA1143): S50 down
- PPIP5K2 (diphosphoinositol pentakisphosphate kinase 2): S38 down
- SETD2 (SET domain containing 2, histone lysine methyltransferase): T2056 down
- EIF4ENIF1 (eukaryotic translation initiation factor 4E nuclear import factor 1): S951 down; S670 down
- PHC3 (polyhomeotic homolog 3): S842 down
- TJP1 (tight junction protein 1): S617 down
- PNN (pinin, desmosome associated protein): S100 down
- NCAPG (non-SMC condensin I complex subunit G): S674 down
- TRIM33 (tripartite motif containing 33): S1119 down
- PGRMC1 (progesterone receptor membrane component 1): S181 down
- OSBPL11 (oxysterol binding protein like 11): S181 down
- WDR43 (WD repeat domain 43): S77 down
- HDGFL2 (HDGF like 2): S454 down
- MKI67 (marker of proliferation Ki-67): S648 down; S1937 down
- PUM1 (pumilio RNA binding family member 1): T112 down
- AKAP13 (A-kinase anchoring protein 13): S1565 down
- JUP (junction plakoglobin): S665 down
- MYBBP1A (MYB binding protein 1a): S1186 down
- ADAM9 (ADAM metallopeptidase domain 9): S758 down
- STK3 (serine/threonine kinase 3): S316 down
- SHROOM2 (shroom family member 2): S974 down
- CPLX2 (complexin 2): S93 down
- CLASP2 (cytoplasmic linker associated protein 2): S596 down
- TLN1 (talin 1): S425 down
- CSNK2B (casein kinase 2 beta): S209 down
- PRRC2B (proline rich coiled-coil 2B): S388 down
- RFC1 (replication factor C subunit 1): T506 down
- ASAP2 (ArfGAP with SH3 domain, ankyrin repeat and PH domain 2): S701 down
- SUGP1 (SURP and G-patch domain containing 1): S485 down
- SMARCAD1 (SNF2 related chromatin remodeling ATPase with DExD box 1): S152 down
- LARP4 (La ribonucleoprotein 4): S722 down
- HSP90AB1 (heat shock protein 90 alpha family class B member 1): S255 down
- WRNIP1 (WRN helicase interacting protein 1): S65 down
- CEP170 (centrosomal protein 170): S466 down
- DCAF1 (DDB1 and CUL4 associated factor 1): S1000 down
- PPIG (peptidylprolyl isomerase G): S687 down
- USP1 (ubiquitin specific peptidase 1): S327 down
- CTNND1 (catenin delta 1): S320 down
- HSF1 (heat shock transcription factor 1): S363 down
- HIRIP3 (HIRA interacting protein 3): T84 down
- CSTF3 (cleavage stimulation factor subunit 3): S691 down
- SPTBN1 (spectrin beta, non-erythrocytic 1): S2102 down
- ITGB4 (integrin subunit beta 4): T1530 down
- TOP2A (DNA topoisomerase II alpha): S1247 down
- RBM27 (RNA binding motif protein 27): S120 down
- PLEKHA6 (pleckstrin homology domain containing A6): S842 down
- RBM26 (RNA binding motif protein 26): S127 down
- ECT2 (epithelial cell transforming 2): T359 down
- CDK1 (cyclin dependent kinase 1): Y15 down
- ZC3H18 (zinc finger CCCH-type containing 18): S487 down
- PRPSAP1 (phosphoribosyl pyrophosphate synthetase associated protein 1): S177 down
- PPP1R18 (protein phosphatase 1 regulatory subunit 18): S530 down
- ATAD2 (ATPase family AAA domain containing 2): S342 down
- IRF2BPL (interferon regulatory factor 2 binding protein like): S659 down
- BRD9 (bromodomain containing 9): T103 down
- EDC3 (enhancer of mRNA decapping 3): S161 down
- PKP3 (plakophilin 3): S95 down
- RPS6KA6 (ribosomal protein S6 kinase A6): S232 down
- PPP1R12A (protein phosphatase 1 regulatory subunit 12A): S445 down
- PHF6 (PHD finger protein 6): S155 down
- SH3RF3 (SH3 domain containing ring finger 3): S381 down
- CCDC8 (coiled-coil domain containing 8 subunit of 3M complex): S142 down
- CEP131 (centrosomal protein 131): S78 down
- PSIP1 (PC4 and SRSF1 interacting protein 1): S206 down
- ZFC3H1 (zinc finger C3H1-type containing): S949 down
- SUZ12 (SUZ12 polycomb repressive complex 2 subunit): S583 down
- PDS5B (PDS5 cohesin associated factor B): T1301 down
- CSPP1 (centrosome and spindle pole associated protein 1): S459 down
- UBTF (upstream binding transcription factor): S389 down
- PJA1 (praja ring finger ubiquitin ligase 1): S126 down
- CTPS1 (CTP synthase 1): S562 down
- UCKL1 (uridine-cytidine kinase 1 like 1): S63 down
- RPS6KA3 (ribosomal protein S6 kinase A3): S227 down
- TJP2 (tight junction protein 2): S1159 down
- MICAL3 (microtubule associated monooxygenase, calponin and LIM domain containing 3): S1649 down
- MLF2 (myeloid leukemia factor 2): S238 down
- PACS2 (phosphofurin acidic cluster sorting protein 2): S453 down
- MFF (mitochondrial fission factor): S157 down
- HNRNPA2B1 (heterogeneous nuclear ribonucleoprotein A2/B1): S201 down
- SRRM1 (serine and arginine repetitive matrix 1): S402 down
- REPS1 (RALBP1 associated Eps domain containing 1): S709 down
- PRP4K (pre-mRNA processing factor kinase PRP4K): Y849 down
- KIF13B (kinesin family member 13B): S1381 down

Proteins with sites that go both ways (3):
- TOP2B (DNA topoisomerase II beta): S1581 up; S1550 down
- TP53BP1 (tumor protein p53 binding protein 1): S500 down; S1068 up
- RGPD3 (RANBP2 like and GRIP domain containing 3): T800 down; S797 up; T1475 up

Signature: LY-294002
